Gene list: Gallic acid_A-172
Species: Homo sapiens
Database: Harmonizome dataset Tahoe Therapeutics Tahoe 100M Perturbation Atlas
Description: Gallic acid perturbation in A-172 cell line (Tahoe Therapeutics)
Set type: drug perturbation
Association: gene-drug perturbation associations by differential expression of gene following drug perturbation
Measurement: gene expression by RNA-seq

Increased expression (100):
AHNAK PLAT SPARC SERPINE1 CD44 AKAP12 MYH9 EFNA5 APP SEPTIN9 NAV1 GLIS3 SPTBN1 PLOD2 DCBLD2 MCL1 FLNA CALR PTPN14 COL3A1 PKM WWTR1 DOCK5 TPM3 PITPNC1
C1D ERRFI1 RUNX1 FLNB SPTAN1 HSP90AB1 FNDC3B NFE2L1 SIPA1L3 RNF144A MT2A DNMBP UAP1 MSN NOTCH2 HDAC9 RRM2 POTEF NHS SVIL ASPH HIVEP3 PLEC MACF1 NAV2
EGFR UCHL1 LAMC1 RNF213 PICALM P4HB L1CAM EEF2 YWHAQ CDC42BPA AFF3 FSTL1 SP3 PRELID2 FAT1 HIVEP2 ITGA2 SMAD3 STAT1 MPRIP LNPEP DST IGFN1 AHNAK2 XKR6
MYL6 MKI67 COL5A1 AP2M1 PALM2AKAP2 MDM2 CDH13 TGFBR1 RABGAP1L SLC22A23 DGKG MYCBP2 ZNF148 NT5E LHFPL6 UACA ITPR3 PSD3 PHC3 RFTN1 SDCCAG8 ITGA3 PTPN12 ABTB3 LHFPL2

Decreased expression (100):
- ABI3BP (ABI family member 3 binding protein)
- HSPA5 (heat shock protein family A (Hsp70) member 5)
- FN1 (fibronectin 1)
- NDRG1 (N-myc downstream regulated 1)
- ZC3HAV1 (zinc finger CCCH-type containing, antiviral 1)
- KCNQ5 (potassium voltage-gated channel subfamily Q member 5)
- ZFP36L1 (ZFP36 like 1 zinc finger CCCH-type)
- CSTB (cystatin B)
- GAPDH (glyceraldehyde-3-phosphate dehydrogenase)
- VIM (vimentin)
- SAMD9 (sterile alpha motif domain containing 9)
- CCND1 (cyclin D1)
- IFIT2 (interferon induced protein with tetratricopeptide repeats 2)
- SLC38A1 (solute carrier family 38 member 1)
- LMNA (lamin A/C)
- SPAG9 (sperm associated antigen 9)
- IFIT3 (interferon induced protein with tetratricopeptide repeats 3)
- SEMA5A (semaphorin 5A)
- SUCNR1 (succinate receptor 1)
- CAVIN1 (caveolae associated protein 1)
- DLG1 (discs large MAGUK scaffold protein 1)
- RSAD2 (radical S-adenosyl methionine domain containing 2)
- ADAMTS6 (ADAM metallopeptidase with thrombospondin type 1 motif 6)
- SQSTM1 (sequestosome 1)
- HSP90B1 (heat shock protein 90 beta family member 1)
- TAX1BP1 (Tax1 binding protein 1)
- COL8A1 (collagen type VIII alpha 1 chain)
- SERPINE2 (serpin family E member 2)
- TPM4 (tropomyosin 4)
- RABGEF1 (RAB guanine nucleotide exchange factor 1)
- GOLGA4 (golgin A4)
- MEIS2 (Meis homeobox 2)
- S100A6 (S100 calcium binding protein A6)
- MAP1B (microtubule associated protein 1B)
- GARS1 (glycyl-tRNA synthetase 1)
- MSI2 (musashi RNA binding protein 2)
- IFI16 (interferon gamma inducible protein 16)
- RPS6KC1 (ribosomal protein S6 kinase C1)
- CDC42EP3 (CDC42 effector protein 3)
- SCD (stearoyl-CoA desaturase)
- HSPB1 (heat shock protein family B (small) member 1)
- TMSB10 (thymosin beta 10)
- IL7R (interleukin 7 receptor)
- ABL2 (ABL proto-oncogene 2, non-receptor tyrosine kinase)
- S100A10 (S100 calcium binding protein A10)
- MARCKS (myristoylated alanine rich protein kinase C substrate)
- VDAC1 (voltage dependent anion channel 1)
- ERO1A (endoplasmic reticulum oxidoreductase 1 alpha)
- PLAUR (plasminogen activator, urokinase receptor)
- IARS1 (isoleucyl-tRNA synthetase 1)
- TNS3 (tensin 3)
- ARL6IP1 (ARL6 interacting reticulophagy regulator 1)
- DIRAS3 (DIRAS family GTPase 3)
- HLA-C (major histocompatibility complex, class I, C)
- SLC5A3 (solute carrier family 5 member 3)
- RIGI (RNA sensor RIG-I)
- FGF13 (fibroblast growth factor 13)
- DDIT4 (DNA damage inducible transcript 4)
- NAP1L1 (nucleosome assembly protein 1 like 1)
- RRBP1 (ribosome binding protein 1)
- PTMA (prothymosin alpha)
- TPM1 (tropomyosin 1)
- KDM3A (lysine demethylase 3A)
- SOD2 (superoxide dismutase 2)
- HILPDA (hypoxia inducible lipid droplet associated)
- ADM (adrenomedullin)
- HLA-B (major histocompatibility complex, class I, B)
- FNDC3A (fibronectin type III domain containing 3A)
- H3-3B (H3.3 histone B)
- DDX60 (DExD/H-box helicase 60)
- TPT1 (tumor protein, translationally-controlled 1)
- BHLHE40 (basic helix-loop-helix family member e40)
- B4GALT5 (beta-1,4-galactosyltransferase 5)
- FTL (ferritin light chain)
- WARS1 (tryptophanyl-tRNA synthetase 1)
- ANKRD10 (ankyrin repeat domain 10)
- RAB7A (RAB7A, member RAS oncogene family)
- ITGA5 (integrin subunit alpha 5)
- OASL (2'-5'-oligoadenylate synthetase like)
- JUN (Jun proto-oncogene, AP-1 transcription factor subunit)
- TUBB (tubulin beta class I)
- KDM5B (lysine demethylase 5B)
- MX2 (MX dynamin like GTPase 2)
- PLCB4 (phospholipase C beta 4)
- S100A4 (S100 calcium binding protein A4)
- TAGLN2 (transgelin 2)
- IFIH1 (interferon induced with helicase C domain 1)
- ZMYND8 (zinc finger MYND-type containing 8)
- THY1 (Thy-1 cell surface antigen)
- IFITM3 (interferon induced transmembrane protein 3)
- WSB1 (WD repeat and SOCS box containing 1)
- ARPC2 (actin related protein 2/3 complex subunit 2)
- B2M (beta-2-microglobulin)
- IRF2BP2 (interferon regulatory factor 2 binding protein 2)
- MYL12A (myosin light chain 12A)
- COL1A1 (collagen type I alpha 1 chain)
- ULK1 (unc-51 like autophagy activating kinase 1)
- MYL12B (myosin light chain 12B)
- KLF6 (KLF transcription factor 6)
- AFF4 (ALF transcription elongation factor 4)
